# ZCCHC2

Organism: Homo sapiens
Source: CM4AI KOLF21J CRISPRi Gene Perturbation Atlas, Harmonizome

Up-regulated genes (234):
ADAM22, ADAT3, ADGRA1, ADGRV1, ALOX15B, ANGPTL5, ANXA10, APOH, AQP6, ARMH1, ASB5, ATL2, ATOH7, ATOH8, AUTS2, B3GNT8, BET1, BFSP2, BGN, BMP3, BPIFB1, BTK, BTNL9, CABP4, CAMK2A,
CAPN14, CCDC121, CCDC122, CCDC187, CCDC68, CCDC9B, CCL17, CCM2, CD19, CD3G, CD68, CFAP119, CFB, CLCN1, CLEC4G, CLEC9A, CLIC5, CLXN, CMKLR1, CNTF, COX7B2, CRB1, CRTAM, CXorf65, CYP26B1,
CYP2E1, CYP4F22, DAPL1, DBX2, DEFB134, DHX58, DLK1, DNAJC30, DOCK10, DSG3, DUXB, EFNA5, EIF2AK1, EIF4E1B, EIPR1, EMP1, EN1, ENDOU, ENTPD8, ERF, EVC2, FABP12, FAM135B, FAM187B, FAM228A,
FAM237B, FCGR2A, FCRL1, FGF21, FMO2, FNDC8, FOXD1, FOXD2, FPR1, FUT6, GABRA6, GALNT15, GATA2, GDF9, GFI1, GLUD2, GLYAT, GNAT3, GPBAR1, GPR82, GPR84, GPX6, GREM1, HAPSTR2, HAS1,
HHLA1, HK3, HLA-DQB2, HMX1, HNF1B, HTR1B, HTRA4, IER2, IL13RA1, IL2, IL5, IRAG1, ITGA8, ITGAM, KCNIP3, KLHL41, KLK11, KLK7, LIMS3, LOC122319696, LPA, LRRC38, LRRD1, LRRN4CL, LSM12,
LY6L, MAB21L2, MAEL, MEOX2, MGAT4D, MMP10, MOS, MRS2, MT4, NAA11, NADSYN1, NAPSA, NKX2-6, NKX6-2, NSMCE3, NTRK2, OC90, OR4E2, OR52A5, OVOL3, PAF1, PAX7, PCDH8, PCDHB10, PCDHB12,
PDE6D, PLN, PNLDC1, PODN, POF1B, POU1F1, PPY, PRDM8, PRR15L, PRSS41, PTCRA, PTPRH, PVRIG, QNG1, RAB40AL, RBFOX2, RBM24, REEP4, RNASE11, RSPH1, RTL8A, RUNDC3B, SCN4B, SEC24D, SEMA4G,
SERPINB5, SGCG, SGF29, SHOX, SIGLEC15, SLAMF6, SLAMF9, SLC10A6, SLC25A4, SLC46A2, SMIM28, SMIM45, SOX30, SOX7, SPHKAP, SPINDOC, SPINK6, SPMIP9, SPO11, SPTLC1, SSTR3, SUN3, SYVN1, TBX20, TEKTL1,
TENT5C, TGM4, TLE6, TMEM132D, TMEM151A, TMEM204, TMEM235, TNNI2, TPCN1, TRADD, TSSK4, TSSK6, TTBK1, TTR, TTYH3, TWIST1, UCP1, UPB1, UQCC5, UQCRC2, USP26, WBP2NL, WDR27, WDR36, WIPF3,
WNT11, XPOT, ZAR1, ZFP14, ZMYND8, ZNF221, ZNF266, ZNF775, ZPBP
